Liver RNA M13 Module (Salmon) PMID26900923
Mus musculus, Enrichr library HDSigDB Mouse 2021

Study: PMID:26900923
Set type: gene signatures collected for Huntington's disease research
Resource: https://www.hdinhd.org/

Genes (611):
Aasdh Abhd10 Abhd4 Abitram Accs Acot6 Acp2 Adar Adck1 Add1 Agbl3 Akap7 Alkbh3 Anapc2 Anapc4 Angel1 Ankmy2 Ankrd49 Ankub1 Ankzf1 Ano10 Ap1s3 Aptx Araf Arb2a
Arl13b Arl14ep Armc8 Arpin Arv1 Atl1 Atrip AW551984 B3gnt8 B4galnt3 B4galnt4 B4gat1 Bak1 Bbs1 Bbs10 Bbs4 Bcat2 Bcdin3d Bckdk Bcl2l12 Bcl9 Bco2 Blm Blmh Bloc1s5
Bnip1 Brd8 Brf2 Btrc Bzw2 Cabin1 Cacnb4 Calhm6 Calm3 Camkmt Caprin2 Card6 Cc2d1b Cc2d2a Ccdc17 Ccdc191 Ccdc30 Ccdc34 Ccdc59 Ccdc61 Ccdc62 Ccdc66 Ccdc71 Ccdc90b Cchcr1
Ccng1 Ccnq Cct6b Cd320 Cdc16 Cdc23 Cdcp1 Cdk5rap1 Cdnf Cenpo Cep20 Cep250 Cep78 Cfap36 Chaserr Chrm1 Clk2 Cnnm3 Cnot10 Cnot8 Cnp Cntn2 Cntrob Cog2 Coil
Colgalt1 Commd10 Commd5 Copg2 Coxfa4l2 Cpap Crybg1 Cstf2t Ctps2 Ctsl Cxcl11 Cyb561d1 Dcaf4 Dcp1b Dctn6 Ddx60 Dele1 Dennd4b Dennd6b Det1 Dhx34 Dhx35 Dhx57 Dhx58 Dmac2l
Dmap1 Dnaaf4 Dnajc17 Dnajc28 Dnajc30 Dnajc8 Dnttip1 Dolk Dpf1 Dqx1 Drosha Dtwd1 Dus4l Dusp12 Dusp19 Dync2i2 Eef1akmt2 Egf Eid2b Elac1 Elmod2 Elp3 Eml2 Endov Engase
Ermard Exo5 Exoc1 Exoc2 Exoc7 Ext2 Extl1 Ezh1 Fadd Faim Fam114a1 Fam161a Fam219b Fam228b Fam241b Fam3a Fam98b Fan1 Fance Fdxacb1 Fn3krp Fntb Fus G6pc3 Ganc
Gapdhs Gatd1 Gbp2b Gbp7 Gcc2 Gdpgp1 Gemin8 Ggt6 Ghrhr Gipc1 Glb1l Gnal Gnat1 Gng7 Gnpda2 Gorasp1 Gprasp1 Gpx6 Gsdmd Gtf2a1 Gtf2h2 Gtf2h4 Gtf3c5 Gtpbp3 Gys1
H2ac19 Haghl Harbi1 Haus5 Hdac1 Hddc3 Hemk1 Hemk2 Herc6 Hexb Hjv Hlcs Hmgxb4 Hnf1a Hnf4g Hnrnpr Homez Hscb Hspbap1 Htatsf1 Hus1 Ifih1 Ift140 Ift43 Ift52
Ift70a2 Ift80 Ift88 Il33 Inafm1 Inf2 Inpp5e Ipo11 Iqch Isg15 Itga7 Izumo4 Jakmip3 Jrk Kat5 Katnb1 Kbtbd3 Kcnn1 Kctd13 Kctd18 Kdf1 Klhl17 Klhl26 Klhl31 Kmt5c
Krcc1 Lad1 Lcmt1 Letmd1 Lgals8 Limk2 Lims1 Lipe Lipt1 Lpin3 Lrrc18 Lrrc20 Lrrc46 Lrrc56 Lrrcc1 Lrrfip1 Lrriq3 Lrsam1 Lsm8 Ly6e Lyrm2 Lyrm9 Lysmd4 Maged2 Magohb
Manbal Mcm8 Mcrip1 Mcrs1 Med16 Med9 Meis1 Mettl15 Mettl21a Mfsd1 Mkrn1 Mks1 Mlh3 Mlkl Mnat1 Mogat2 Mpg Mppe1 Mpped2 Mrpl3 Mrpl44 Msto1 Mtbp Mterf2 Mtif2
Mtrf1 Myh10 Myh14 N4bp2l2 Nagk Naglu Nap1l3 Nat1 Ncmap Neat1 Necab1 Neil1 Nek3 Nek4 Nfkb1 Nfkbib Nipa1 Nipal3 Nlrx1 Nmi Nmnat3 Nosip Nostrin Nphp1 Nphp3
Nsmce1 Ntpcr Nub1 Nudt13 Nudt16 Nudt16l1 Nudt2 Nup107 Nup37 Nwd2 Nyap1 Ocrl Odad3 Odf2l Ogg1 Orc3 Orc5 Osbpl7 Osgepl1 Oxld1 Oxsm Pacrgl Parn Parp10 Parp11
Parp12 Parp2 Parp3 Pars2 Patj Pced1a Pdlim1 Pex10 Pex16 Pex3 Pfas Pgap3 Pgbd1 Pgghg Pglyrp2 Pgpep1 Pheta1 Pigh Pigs Pik3r4 Pla2g15 Plac8 Plek2 Plekha4 Plgrkt
Plp1 Plscr3 Pms2 Poglut1 Pold4 Pole Poll Polm Polr2e Polr3h Pomk Pop4 Ppcdc Ppox Ppp1r7 Ppp2r1a Ppp2r3c Ppp3cc Ppt1 Prelid2 Prkag2 Prkcz Prmt9 Prps2 Prpsap2
Psmb9 Pspc1 Ptk6 Ptpn6 Pwwp3a Pygo1 Pyroxd1 Qtrt1 R3hcc1 Rab12 Rab38 Rab40b Rab4b Rabl3 Rbbp9 Rbm43 Rbmx Rcn2 Recql4 Recql5 Rfc4 Rfesd Rft1 Rgl3 Rgs12
Rgsl1 Riox2 Ripor2 Rnaseh1 Rnf34 Robo1 Robo3 Rpap1 Rpap3 Rpgr Rps6ka4 Rps6kc1 Rpusd1 Rpusd2 Rpusd4 Rrp1b Rtcb Rtel1 Rtp4 Rttn Rwdd3 Rxrg Sack1f Samd9l Sat2
Saxo6 Scaper Sdr42e1 Sec22a Sema4g Senp8 Septin2 Serpinb9h Sgsh Shisa5 Shroom1 Shtn1 Siral2 Siva1 Six5 Slc18b1 Slc20a2 Slc25a26 Slc25a40 Slc2a12 Slc36a1 Slc38a6 Slc39a13 Slc39a3 Slc43a1
Slc45a4 Slc68a1 Slc6a4 Smarcal1 Smarce1 Smim7 Smo Smyd3 Smyd4 Smyd5 Snapin Snupn Snx32 Spns2 Spryd4 Srrd Srrm4 Srxn1 Ssc4d St6galnac6 Stambp Stap1 Stard3nl Stk11ip Stn1
Stoml1 Strada Stx6 Stxbp6 Sugp1 Sumf2 Supt7l Svbp Sytl1 Tab1 Tada2a Tada3 Taf1b Tap1 Tap2 Tapbpl Tatdn3 Tbc1d19 Tbc1d2 Tbcc Tcea2 Tceal8 Tcp11l1 Tctn1 Tep1
Tert Tex9 Tfb1m Tfcp2 Tgfbr3l Thap3 Thnsl1 Timcc Timm17a Tlr3 Tm7sf3 Tmco6 Tmem161a Tmem175 Tmem177 Tmem209 Tmem230 Tmem237 Tmem67 Tmem87a Tmem8b Tpm3 Tpra1 Trappc12 Trdmt1
Trim11 Trim14 Trim21 Trim26 Trim45 Trim68 Trpt1 Trub1 Tsen2 Tshz2 Tsr2 Tstd3 Ttc21b Ttc33 Ttc5 Ttc8 Ttf2 Ttll13 Tubgcp2 Tubgcp3 Txndc16 Tyk2 Uaca Uba7 Ube2l6
Ubox5 Unk Usp18 Vangl1 Vmac Vps35l Vps51 Vrk1 Vti1a Wdr11 Wdr19 Wdr24 Wdr35 Wdr41 Wdr5b Wwp2 Xab2 Xaf1 Xirp1 Xrcc2 Xylt2 Ypel1 Zbtb32 Zbtb37 Zc3h12d
Zc4h2 Zcchc4 Zer1 Zfand1 Zfp41 Zfp64 Zfyve21 Zkscan3 Zkscan5 Zmat5 Zmym6
